Differentially Expressed Genes In Cerebellum Of 2 Mon HD Q175 Mice Vs Q20 GSE73468
Mus musculus, Enrichr library HDSigDB Mouse 2021

Study: GSE73468
Set type: gene signatures collected for Huntington's disease research
Resource: https://www.hdinhd.org/

Genes (12):
- Il20rb (interleukin 20 receptor beta)
- Mcam (melanoma cell adhesion molecule)
- Cd70 (CD70 antigen)
- Pde3a (phosphodiesterase 3A, cGMP inhibited)
- Casp3 (caspase 3)
- Htt (huntingtin)
- Phlda1 (pleckstrin homology like domain, family A, member 1)
- Snca (synuclein, alpha)
- Igfbp5 (insulin-like growth factor binding protein 5)
- Etnppl (ethanolamine phosphate phospholyase)
- Caly (calcyon neuron-specific vesicular protein)
- Magee1 (MAGE family member E1)
